Organism: Homo sapiens
Source: ChEA3 benchmark signatures
Content: genes that go down after a single transcription factor is knocked out, knocked down or overexpressed (GEO study)

Genes (295):
A4GALT, ACADM, ACP5, ACTR1B, ADCY3, ADM, ALKBH5, ALOX5AP, AMMECR1, ANGPTL6, ANKLE2, ANKRA2, ARHGAP21, ATG14, ATP1B1, AUNIP, BAIAP2L1, BASP1, BCAR3, BCL2L1, BIRC3, BIRC7, BOD1, BTG3, BZW1,
CABLES1, CAMP, CARD8, CCDC34, CCL17, CCL22, CCND1, CCNG1, CD40, CD83, CD86, CDCA4, CDK1, CEL, CENPE, CFAP36, CHCHD6, CHI3L2, CHPT1, CLIC6, COL5A1, COPRS, COQ9, CPD, CPOX,
CR2, CREBZF, CRYM, CRYZ, CTXN1, CYBRD1, D2HGDH, DCTN5, DDIT3, DDX55, DENND6B, DHX40, DIAPH3, DLK2, DMTF1, DPCD, DPYSL2, DRAM1, DUSP14, DUSP2, DYNLT1, EGR3, EIF2S3, ENKD1, ENO2,
ERI1, ERO1B, ETV5, F12, FAM168B, FAM81A, FCER2, FCRLB, FEZ1, FGF11, FNBP4, FTH1, GADD45B, GATM, GCHFR, GDF15, GLDC, GNG8, GNPDA1, GOLGA6L6, GOLGA8B, GOLT1B, GPI, GPN2, GPRC5C,
GRAP, HELLS, HES4, HILPDA, HMOX1, HNRNPA1P33, HPCAL1, HSD17B7, ICOSLG, IER3, IFNG, IFRD1, IL23A, IL32, IL4R, IMMP2L, IMPDH2, INHBE, IRAK2, ITPKA, ITPR3, JPT1, JUN, KBTBD8, KCNN4,
KCTD9, KDM2B, KLHL18, LACTB, LPAR2, LRRC26, LTB, LUC7L3, LYAR, MACROH2A1, MAP3K4, MAP7D2, MARCKSL1, MAST3, MCM10, MCRIP2, ME1, MED28, MFHAS1, MIR155HG, MKNK2, MMAA, MMP7, MRPL51, MRPS26,
MT1E, MT1F, MTCH1, MXD1, MYBPC2, MYC, NCK2, NDE1, NDRG1, NDUFAF2, NEMP1, NETO2, NFE2L2, NFKBID, NFKBIE, NFKBIZ, NHLRC3, NINJ1, NPIPB5, NPM3, NRROS, NT5C3B, ODAD3, P2RY11, PARP14,
PCMT1, PDXK, PELO, PER2, PEX11B, PFKFB4, PGK1, PHF13, PHYH, PIGV, PIK3C2B, PIK3R6, PILRA, PLCG1, PLEKHF1, PLIN3, PLPP3, PLXNB2, PNISR, PNKD, PNO1, POFUT4, PPP1R15A, PRDM4, PRXL2B,
PSMD8, PTPRF, QPRT, RAB23, RABGGTB, RASA1, RBM17, RGCC, RGS16, RHOF, RHOG, RIC8B, RIPK2, RNF121, RPL14, RPL29, RPS24, RRAD, RTTN, RXRA, S100A6, S100A9, SAR1B, SCARB1, SEH1L,
SERINC2, SGK1, SH2B2, SH3PXD2A, SH3TC1, SIRT6, SKAP1, SKP2, SLC12A8, SLC20A1, SLC25A15, SLC25A29, SLC2A5, SLC30A1, SLC37A4, SLC39A8, SLC3A2, SLC45A3, SLC4A7, SLCO4A1, SMIM3, SNAPC4, SNHG1, SNHG15, SNHG17,
SNORA24, SNX8, SORBS2, SQSTM1, SRC, SS18L1, ST6GALNAC4, STARD5, STK3, SUGP2, SUN1, TAPBP, TBC1D9B, TENT4A, TIMCC, TIPE3, TMED7, TMEM119, TMEM14B, TMEM91, TNF, TNFAIP3, TNFRSF13C, TNFRSF18, TNFSF4,
TNPO2, TPRG1L, TRAPPC6B, TUBB2B, TWSG1, UBE2J2, USP6NL, VAMP1, VPREB3, WDHD1, WNT10A, XCL1, XIST, ZBTB32, ZFP36L1, ZMYND19, ZNF165, ZNF318, ZNF876P, ZYG11B

Experiment: PAX5 KD HUMAN GSE50588 CREEDSID GENE 2810 DOWN
